# AE-21-GE72_0.01uM

Organism: Homo sapiens
Source: Harmonizome dataset NIBR DRUG-seq U2OS MoA Box Gene Expression Profiles
Set type: drug perturbation
Association: gene-drug perturbation associations by differential expression of gene following drug perturbation
Measurement: gene expression by RNA-seq

Dose=0.01uM, Ozagrel, Thromboxane Synthase Inhibitors targeting TBXAS1 (Novartis, 5282440)

Increased expression (10):
- ARF6 (ARF GTPase 6)
- PPARGC1A (PPARG coactivator 1 alpha)
- TIMP1 (TIMP metallopeptidase inhibitor 1)
- CDC20 (cell division cycle 20)
- NUDC (nuclear distribution C, dynein complex regulator)
- LGALS1 (galectin 1)
- RPS28 (ribosomal protein S28)
- PFN1 (profilin 1)
- S100A2 (S100 calcium binding protein A2)
- BLVRB (biliverdin reductase B)

Decreased expression (3):
RBM3, PTGES3, CKLF-CMTM1

Link: https://pubchem.ncbi.nlm.nih.gov/compound/5282440
